Ppp2r2d KD mouse GSE53388 sample 2343
Mus musculus, Enrichr library Gene Perturbations from GEO

Study: GSE53388
Set type: genes differentially expressed after knockdown, knockout, mutation or overexpression of the named gene
Resource: http://www.ncbi.nlm.nih.gov/geo/

Up-regulated or higher (390):
Nfe2, Nphp1, Ceacam1, Cnga1, Cxcl17, Sele, Zbtb11os1, 5830432E09Rik, Myl10, 4930519L02Rik, Trpt1, Spata7, Lypd6b, B3gnt5, Epcam, Igf2bp2, Grb10, Dnai3, Dusp3, Whrn, A930006K02Rik, Gm10643, Nebl, Pwwp4a, Calhm6,
Unc13b, A530021J07Rik, Ctse, Hgsnat, Lgals7, Wnt10a, Spo11, Fam241b, Idi2, Tmem231, Epcip, Gtf2h3, Parp8, Lrrc23, Slc41a2, Ppp2r3a, Ccdc125, Procr, Acyp2, Cby1, Ugt1a10, Matcap2, Il33, Stab1, Prss30,
Fam174a, Ift22, 5830410O09RIK, Gzmm, Tjp2, Arhgef9, Inafm2, Vgf, Gm11696, Nfya, Pcsk1, Fcrl1, 2310034G01Rik, Cfap418, Dynlt2b, Cfap119, Itgb8, Sestd1, Bbs5, 2810408I11Rik, Gstt3, Cystm1, 4933430I17Rik, Msl3l2, Gpm6b,
Gng4, 1700037C18Rik, Mmp13, Zxda, Zfp119a, Tmcc3, Gm5112, Gm16619, Fhit, Cpa2, Jmjd7, Arc, Homez, Shisa2, Klrb1b, Rsph9, B230117O15Rik, Ift88, Cptp, Tacstd2, Capn11, Thap6, Arsg, Tspan6, Gm17586,
Prss12, Ccdc40, Cd24a, Gm15706, C430002N11Rik, Cdon, Tsc22d1, Gm20735, Lekr1, Irak2, Cimip5, Crip2, Klrb1a, Enkur, Gm17690, Ephx1, Ramp3, Zan, Slc17a6, Dynlrb2, Slc2a9, AI426330, Gm11767, Ckap4, Milr1,
Dusp18, Zscan22, Mt4, Eml1, Ppfibp2, Cmpk2, Dpy19l3, Sh3yl1, Smim48, B3GNT1, Piwil2, Morn2, Susd1, Sgms1, Eno2, Krt10, Fam117a, Nmb, Kcnu1, Rhod, Rsph1, Npas4, Tmem107, Tnfrsf23, Neto1,
Bbs1, Wdr31, 4930577N17Rik, Ggact, Akr1b8, Itga9, Matk, Dynlt5, LOC100502705, Pih1d2, Ccl27b, H2-Ob, 6430500C12Rik, Gng3, Muc1, Acsl3, Tnnt1, Tspan32, Ubtd2, Slc37a3, Cpa3, Prkcg, Lratd1, Camkv, Nlrx1,
Twist1, Icam4, Suox, Klhl15, Arl6, Xpc, Ift43, Tnni3, Serpine1, Cyb561, Rpgr, Pdp1, AI428898, Agtrap, Rnf152, Galnt9, Csrp1, Rnf144a, 2310047K21Rik, C3, Camk2n2, Tenm4, Cfap144, Gstt4, Atp2b2,
Trgv3, Sema4f, Trgv1, Sh2d1b1, Pdgfa, Defa3, Camk2b, Tnfsf12, Galnt14, Slc9a2, Sult2b1, Akr1c18, Parp16, Etfbkmt, Cntln, Endou, Dusp14, Cpm, Pbx4, Haghl, Fbxo32, Tmem171, Ncald, Mtmr11, Dnal1,
Klrb1f, Igfbp2, B9d1, Frat1, C78115, Rrad, 9230116N13Rik, 4930550C14Rik, Dnajc16, Chrne, Calcb, Dusp28, 4930507A01Rik, Smpdl3b, P3h2, Prm2, Ublcp1, Arf2, Usp2, 5830468F06Rik, Scg2, Card6, Lrrc73, Ctif, 5830454E08Rik,
Osr2, Wnt1, Htr2b, Dmap1, Junos, Snx30, Ift56, Slc38a7, Homer1, Dync2li1, 4933405E24Rik, Noxred1, Stard10, 1700008F19Rik, Dync2i2, Depdc7, Zscan21, 1700010I14Rik, Adh4, Ccr8, Lrrcc1, Qsox2, Higd1c, Utp14b, Zfp446,
Atcay, Ncf2, St8sia1, 2810416G20Rik, Bco1, Gm9779, Ift74, Syn1, Kif9, Tmem138, Syde2, Pex12, Irak1bp1, Cd86, Hemgn, Gng11, Cavin3, Myom1, Vmn2r96, Zfp146, LOC100505274, LOC102634034, Zfp58, Setd4, C130013H08Rik,
Hgfac, Vav3, Skp2, Miso1, Ifnar2, Pard6a, Gstt1, BC064078, Tmem218, A930035D04Rik, Klra18, Stag3, Fars2, Tmem67, Ly96, Prss2, 2010320M18Rik, Tbc1d4, Slc36a3, Areg, Olr1, Dgkg, Zbtb39, Iqcg, Trim16,
Ccdc157, Upb1, Zfp74, Cxcl3, Mamdc2, Zfp362, Ptprv, Rasgef1a, Stk32c, Uchl1, Ramp1, Muc16, Ctxn1, Bcl6b, Tfpi2, Klra5, Nos1, Trim46, Gpx7, B3gnt9, Sprr1a, Tmem216, Bco2, Trim66, Gm1123,
Map9, Kcnmb4, Chac2, Kbtbd7, 2810459M11Rik, Gucy1a1, Bfsp2, Trf, P4ha2, Ift70b, Oscp1, A930012O16Rik, Scin, Cfap210, Mei1, Rab11fip1, Pxmp2, Fkbpl, Slc16a13, Rabl2, Ptprn, A930012M21Rik, Hsf2bp, A630023P12Rik, D1Ertd646e,
Ddx25, Abhd4, 1700012D01Rik, Nudt21, Ticam1, A930041H05Rik, Ralyl, Zfta, Atp6v0d2, Adgrd1, Ccdc28b, Pierce2, Ninj2, Jazf1, Speer1h

Down-regulated or lower (210):
Gm16405, Gm20555, Gm10409, C79246, 6030407O03Rik, Nkapl, Hey1, Vmn1r14, Kyat3, Dnph1, AU022332, Zfhx3, Sv2c, D8Ertd28e, 9130414P19Rik, 2900076A13Rik, Gm4354, 6430598H11Rik, Zfp640, Hoxd10, A130004G11Rik, 2610028L16Rik, Fam216b, Catspere2, Gzmb,
AI661384, D7Ertd495e, 2700079J08Rik, 4933433M23Rik, Sat2, Mup7, Gm10482, Gzmd, Redrum, Hoxc8, Gm17733, Cyp26a1, Slc22a29, A830010M09Rik, Adamtsl2, Tsga13, Serpinb1a, Ovgp1, Zic2, Xlr3b, Gzmg, D8Ertd620e, Cd22, C77905, C79240,
Marchf11, 2700078F05Rik, AA517858, Hoxa10, Celf5, Gabrb1, Rai2, 2610312I10Rik, Gm11783, Gzme, Pipox, 4930573O21Rik, Vmn2r49, C80060, Ctla2a, Rbpms2, 2610317O13Rik, Pramel38, C86400, Neb, 1500002K03Rik, Cdo1, GM19651, 4930555F03Rik, Mup10,
A930011G23Rik, Gm11847, 4921522E08Rik, Hoxa3, C80068, Cish, AU014876, 1700003G18Rik, Zim3, Zfp600, C77058, Prl2c3, 5730510P18Rik, 9630019E01Rik, 1700010N08Rik, Ugt2b37, 5730419F03Rik, Tspoap1, D15Ertd154e, Pramel26, C79685, AY036118, Bex4, 5730407I07Rik, 2900001G08Rik,
P2ry13, E330037M01Rik, C78505, Hey2, Foxq1, 9630050E16Rik, 1700049E17Rik2, AU020206, 3110009F21Rik, Ccl4, Magea5, Wfs1, Pgbd1, Gm15663, Ccdc122, 9230110F11Rik, Gm6556, 5930427L02Rik, C77068, C78760, Zglp1, 1700066C05Rik, Gm7582, Gzmc, Scart2,
AL023051, LOC102633825, 2600014E21Rik, 1700040G22Rik, GM10047, Btbd35f5, Gzmf, Speer4a2, Slc25a13, Nudt12os, D3Ertd162e, Gm13238, Ca3, Fbxo43, Cylc1, C80171, Grik1, Gatm, B430319H21Rik, Zfp352, Ugt2b36, B830004H01Rik, Cplx3, 5830477G23Rik, 1700091H14Rik,
Lad1, Gm15085, Il21, 4930589P08Rik, Zscan4a, Mt2, Gm15834, AY702103, Or5d18, Gzma, AU021889, Igkv6-23, D15Ertd50e, Semp2l2b, Slc5a4a, Snord116, Bend7, Gm1971, 9430081I23Rik, C76472, A230051N06Rik, Havcr2, Gm4632, Grem1, Il10,
3010001F23Rik, Prmt2ip, BC010981, Prp2, Pls1, Gm15527, Gm2137, GM7844, Cfap161, AA407107, Gps1, Nckap5, D10Ertd43e, D4Ertd571e, 4933438K21Rik, Rasl2-9, Dpy30, Hoxc13, 6330549D23Rik, GM11237, C85163, 2810025M15Rik, Gm10791, Ndufa5, Ifitm1,
GM20213, 4930413F20Rik, 4922502B01Rik, Sowaha, Hoxd9, Jchain, Gm1549, Adam8, Mertk, Chn2
